Organism: Homo sapiens
Source: Enrichr library LINCS L1000 Chem Pert
Set type: genes differentially expressed after treatment with a drug or compound
Resource: https://clue.io/

Up-regulated or higher (57):
- CCL18 (C-C motif chemokine ligand 18)
- GMNN (geminin DNA replication inhibitor)
- MNAT1 (MNAT1 component of CDK activating kinase)
- ASRGL1 (asparaginase and isoaspartyl peptidase 1)
- INTS3 (integrator complex subunit 3)
- ALDH9A1 (aldehyde dehydrogenase 9 family member A1)
- CCDC144A (coiled-coil domain containing 144A)
- CDC42 (cell division cycle 42)
- C5 (complement C5)
- COL1A1 (collagen type I alpha 1 chain)
- C6orf47 (chromosome 6 open reading frame 47)
- HLTF (helicase like transcription factor)
- EP400 (E1A binding protein p400)
- RBM15B (RNA binding motif protein 15B)
- NPRL3 (NPR3 like, GATOR1 complex subunit)
- CFAP45 (cilia and flagella associated protein 45)
- DSG2 (desmoglein 2)
- ETS2 (ETS proto-oncogene 2, transcription factor)
- TRIM13 (tripartite motif containing 13)
- ATP11B (ATPase phospholipid transporting 11B (putative))
- GNB5 (G protein subunit beta 5)
- STX1A (syntaxin 1A)
- CBLL1 (Cbl proto-oncogene like 1)
- PGRMC1 (progesterone receptor membrane component 1)
- CDC45 (cell division cycle 45)
- NIPSNAP1 (nipsnap homolog 1)
- ADCY9 (adenylate cyclase 9)
- NAXD (NAD(P)HX dehydratase)
- MSH6 (mutS homolog 6)
- CLPX (caseinolytic mitochondrial matrix peptidase chaperone subunit X)
- ABCC3 (ATP binding cassette subfamily C member 3)
- BAX (BCL2 associated X, apoptosis regulator)
- CCNA2 (cyclin A2)
- ERLIN1 (ER lipid raft associated 1)
- CHRDL1 (chordin like 1)
- SNCA (synuclein alpha)
- SEC61A2 (SEC61 translocon subunit alpha 2)
- ABL1 (ABL proto-oncogene 1, non-receptor tyrosine kinase)
- ACSF2 (acyl-CoA synthetase family member 2)
- CACYBP (calcyclin binding protein)
- CXCL11 (C-X-C motif chemokine ligand 11)
- CHMP2B (charged multivesicular body protein 2B)
- NOTCH1 (notch receptor 1)
- ARHGAP28 (Rho GTPase activating protein 28)
- HLF (HLF transcription factor, PAR bZIP family member)
- CDHR1 (cadherin related family member 1)
- CASP10 (caspase 10)
- CLEC4A (C-type lectin domain family 4 member A)
- KARS1 (lysyl-tRNA synthetase 1)
- CPNE1 (copine 1)
- CA12 (carbonic anhydrase 12)
- LOXL1 (lysyl oxidase like 1)
- JUN (Jun proto-oncogene, AP-1 transcription factor subunit)
- GRID2 (glutamate ionotropic receptor delta type subunit 2)
- AAMDC (adipogenesis associated Mth938 domain containing)
- DLGAP1 (DLG associated protein 1)
- CBFA2T2 (CBFA2/RUNX1 partner transcriptional co-repressor 2)

Down-regulated or lower (13):
ADGRE3, ADRA1A, APOF, CACNA1I, CHD7, CYP51A1, DPY19L2P2, EED, EML3, FKBP4, HLA-DRA, KNOP1, WASHC3

Gene set: CPC004 VCAP 6H-paroxetine hydrochloride-10.0
